Organism: Homo sapiens
Source: Harmonizome dataset Carcinogenome Chemical Perturbation Carcinogenicity Signatures
Set type: small molecule perturbation
Association: gene-small molecule perturbation associations by differential expression of gene following small molecule perturbation
Measurement: gene expression by L1000 assay

Increased expression (33):
LCN2, MAP7, INTS3, PPARG, MLLT11, CHMP6, INPP4B, RRS1, ABHD6, SLC25A14, HLA-DRA, MYLK, MINDY1, YTHDF1, ADO, CHN1, ADGRG1, DNMT3A, TBC1D31, GATA2, CGRRF1, DDX42, TSPAN12, RBM15B, PUS7L,
FIG4, NCAN, KHDRBS3, SLC22A17, STMN4, SHROOM2, IKBKE, TRIM46

Decreased expression (26):
- IARS2 (isoleucyl-tRNA synthetase 2, mitochondrial)
- S100A4 (S100 calcium binding protein A4)
- SCAND1 (SCAN domain containing 1)
- FIS1 (fission, mitochondrial 1)
- HSD17B11 (hydroxysteroid 17-beta dehydrogenase 11)
- CNDP2 (carnosine dipeptidase 2)
- HSPB1 (heat shock protein family B (small) member 1)
- SMNDC1 (survival motor neuron domain containing 1)
- RNASE7 (ribonuclease A family member 7)
- ARID5B (AT-rich interaction domain 5B)
- HMGCS1 (3-hydroxy-3-methylglutaryl-CoA synthase 1)
- EIF5 (eukaryotic translation initiation factor 5)
- CCNB1 (cyclin B1)
- TRAP1 (TNF receptor associated protein 1)
- RGS2 (regulator of G protein signaling 2)
- NGRN (neugrin, neurite outgrowth associated)
- NCOA6 (nuclear receptor coactivator 6)
- CAB39 (calcium binding protein 39)
- TEX10 (testis expressed 10)
- ILK (integrin linked kinase)
- TLR4 (toll like receptor 4)
- CCP110 (centriolar coiled-coil protein 110)
- ABCG2 (ATP binding cassette subfamily G member 2 (JR blood group))
- PALMD (palmdelphin)
- RHOC (ras homolog family member C)
- RPS6KB2 (ribosomal protein S6 kinase B2)

Gene list: CRCGN013_HEPG2_24H:C17
toluene diisocyanate 2.55 um perturbation at 24 h in HEPG2 (Carcinogenome)
